# ZBED2

Organism: Homo sapiens
Source: Harmonizome dataset LINCS L1000 CMAP CRISPR Knockout Consensus Signatures
Set type: gene perturbation
Association: gene-gene associations by differential expression of gene A following perturbation of gene B
Measurement: gene expression by L1000 assay

zinc finger, BED-type containing 2.  (NCBI Entrez Gene Database, 79413)

Increased expression (248):
IFI27, MX1, BEX3, PELI1, RGCC, DKK1, STC2, TFPI2, NEDD9, COL2A1, ANO10, SCRG1, SHB, UCHL1, CYP4B1, FGG, ALCAM, ATF3, CHAC1, IFI44L, SLC2A1, ALOX15B, HSPA1A, TOX, FGA,
USP7, RFTN1, NFATC3, FN1, MSLN, PTN, DNAJA3, CD52, ARL4A, BEX1, EIF5B, SOX9, RGS13, LAMC2, HTRA1, IFI6, SLC26A3, PLEKHM1, PTK2B, HSD17B12, NRCAM, FAR2, CHP1, H2BC5, SH3BGRL,
SPRED2, ISG15, JAG1, KLF9, PTHLH, FLRT3, NEBL, POPDC3, SPINK1, ZNF395, ADGRG2, IFIT1, GADD45A, SLC38A1, RELB, SCGB1A1, GULP1, PAPSS2, IFI44, PENK, SNX11, INPP4B, TPSAB1, CEACAM6, MICAL2,
CIAO3, PITX3, CA12, ENC1, CEBPG, EGR2, PLCB1, SFTPB, CTSD, CLIC5, TATDN2, CCNH, SMAD2, ANKRD11, FGB, ZC2HC1A, TNFAIP3, CADM1, SERTAD2, CSRP3, BTG1, MAOB, BCAT1, RAP2A, ANXA1,
BTG3, IL13RA2, KRT14, BAD, BRD2, CD1B, ROBO1, RBM34, GABRP, XIC, GEM, PDGFC, PEG10, PRSS21, ALDH5A1, EFNB2, TIMM9, MT1M, BIRC3, CHI3L1, MFAP3L, GPC3, TSPYL5, COG2, SLC26A2,
MMP10, KCMF1, IKBKE, MIR22HG, PRSS12, CDH13, CRBN, MS4A12, MECOM, GSPT2, UBE2L6, BRD4, TFDP2, SCGB2A2, LAMP3, G0S2, HMGCS2, AKR1C2, TIPRL, DDIT3, ZNF281, CRABP1, RIPK2, TCEAL9, ITGA3,
FOLR1, EMP1, AKR1C1, TRIB3, NUPR1, IFT57, ITGA6, ABLIM1, SLC30A1, SEL1L, FAM107A, GGH, IL1R1, FJX1, NFE2L1, HAPLN1, KLF5, CSRP2, SERINC5, TIMP1, TMEM100, ELMO1, MGP, CNN3, IFIH1,
CDKN1A, ARID4A, LBH, LY75, KRT23, DEFA4, CD1E, SPRY2, COX7A2L, LIMS1, DLK1, HMOX1, SNX7, ACOT13, RALA, PMAIP1, PIP4K2C, CCL20, SGCE, CD59, TENT5A, SELE, PFDN2, MMP7, HEY1,
SWAP70, MBNL2, TAGLN2, AZIN1, UQCRH, STAG3, KLF7, UGT2B17, CYB5R2, ZNF804A, POSTN, DUSP11, RRAGC, KDM5A, CEACAM7, UXT, FGFR1, MXI1, HAL, PKIA, EIF5, ARHGEF40, SERPINA3, PARM1, ISG20,
MSMB, AKR1C3, TCF12, MATN2, CPB2, OAS1, TM4SF4, ERGIC2, IFNAR1, GPR88, LRP12, DSG2, VWA5A, S100P, RTCA, EFHC2, ZFP36, PPIG, ABCG1, ODC1, SP100, DEPP1, TYRP1

Decreased expression (250):
S100A9, MAP7, S100A7, MAP3K5, TFF1, AKR7A2, CXCL12, PITX1, MXRA7, PRDX2, IFRD2, PLXNC1, COLEC12, NKG7, PRF1, PLA2G2A, ADCY1, LYZ, H2AX, GZMK, EVL, S100A8, PYCARD, ALDH1A3, TBC1D9,
CDC20, MS4A6A, IMPA2, PLS3, GAS1, LCN2, SFRP1, CASP10, TPM2, ZNF586, GZMA, AMDHD2, HOOK2, LTF, AKR7A3, PDLIM3, DKFZP586I1420, TGFB1, GPX1, TBC1D16, CXCL9, FBLN1, PDGFRL, DES, KRT13,
STX1A, KRT18, NT5DC2, GZMB, GNG10, RAB25, CALD1, LY86, STAP2, RNF167, NID2, LGALS13, KDM5D, ATP5F1D, FNBP1L, TNFSF13, AKT1, KLRK1, LAT2, JMJD6, NBL1, RPS4Y1, EIF1AY, PLXNB2, PPL,
RNPEP, PDGFD, QDPR, TSPAN4, PDZRN3, POLR2E, REEP1, SLC2A4RG, PCLAF, TYMS, SPRR3, BLNK, MICALL1, LXN, CASP1, AHI1, GAMT, SEMA4D, GALNT3, JPT1, PLN, LPAR6, TTC3, RANBP1, EPHB4,
OLR1, PAFAH1B3, MCM5, SERPINF1, MARCKSL1, PAK1, SLC25A37, HNRNPH2, PFKL, TPM4, MTA1, IMPDH2, FAAH, IFITM3, HNRNPH1, CPVL, CERK, SYNGR3, AGTR1, PTGIS, COQ8A, CDKN1C, LAMA4, BIRC5, TRIP6,
DBN1, REG3A, POLD2, ABHD17A, MICAL1, RAB17, IRF8, SNX10, CHN2, PRC1, ALDOA, NUSAP1, PDZK1IP1, PCOLCE, FLT3, ASPN, IKZF1, CA11, CAPN1, MRPS2, ADAMTS5, CHST1, CXCL14, TLE2, ACADVL,
KCNJ15, TTC38, SORBS1, BSPRY, RAP1GAP2, ENO3, DCXR, PTTG1, FGFR3, FLNA, HOXC6, PSRC1, CCR2, SPOCK1, AKAP7, ABCA2, IL2RB, SLAMF7, EEF2, SERPINB6, JAG2, CTNND1, COL18A1, XRCC6, CSF2RA,
AMD1, JUP, IDO1, ZDHHC11, PSCA, P4HTM, RNF130, ENPP2, ELP1, MFAP5, YBX3, FOSL2, TXNIP, ARPC1A, CTDNEP1, CRISPLD2, CD99, KRT8, SHOX2, REG1A, TCEA2, LAMB1, KANK2, PRR7, LMNB2,
CLU, GZMH, SCARA3, LGALS2, DEAF1, PERP, IL1RN, MTCL1, FTO, SEPTIN10, PCGF2, CDC25B, RTN1, FCGR2A, PHF10, ZBTB18, INSM1, ITGB7, TM7SF2, SMTN, HNRNPM, MDFIC, SLC25A11, ACAA1, COL10A1,
GRB14, PLXNB1, TNC, FRAT2, CLIC3, CFD, ARFGAP3, EFHD2, TIA1, CST3, SET, ESRP2, PRKAR2B, LAMA5, NPTX1, FHL1, MPP1, FGL2, LIG1, PCNA, LILRB4, LGALS1, EIF5A, ZCCHC14, CELSR2

Link: https://ncbi.nlm.nih.gov/gene/79413
